# BRD-K71835137_ethyl 3-(benzylthio)-6,6-dimethyl-4-oxo-4,5,6,7-tetrahydrobenzo[c]thiophene-1-carboxylate MAY_5_VCAP_24.0_h_10.0_um

Organism: Homo sapiens
Source: Harmonizome dataset LINCS L1000 CMAP Signatures of Differentially Expressed Genes for Small Molecules
Set type: small molecule perturbation
Association: gene-small molecule associations by differential expression of gene following small molecule perturbation
Measurement: gene expression by L1000 assay

Increased expression (9):
ZC3H13, 1060P11.3, KIF14, CXCL3, CEACAM5, SPRY2, BST2, OLFM1, TNFAIP6

Decreased expression (5):
- NCF2 (neutrophil cytosolic factor 2)
- WLS (Wnt ligand secretion mediator)
- PLBD1 (phospholipase B domain containing 1)
- COL4A5 (collagen type IV alpha 5 chain)
- NLRP2 (NLR family pyrin domain containing 2)
